# HOXB13

Organism: Homo sapiens
Source: Harmonizome dataset CM4AI KOLF21J CRISPRi Gene Perturbation Atlas
Set type: gene perturbation
Association: gene-gene perturbation associations by differential expression of gene A following perturbation of gene B
Measurement: gene expression by RNA-seq

homeobox B13. This gene encodes a transcription factor that belongs to the homeobox gene family. Genes of this family are highly conserved among vertebrates and essential for vertebrate embryonic development. This gene has been implicated to play a role in fetal skin development and cutaneous regeneration. In mice, a similar gene was shown to exhibit temporal and spatial colinearity in the main body axis of the embryo, but was not expressed in the secondary axes, which suggests functions in body patterning along the axis. This gene and other HOXB genes form a gene cluster at chromosome the 17q21-22 region. [provided by RefSeq, Jul 2008] (NCBI Entrez Gene Database, 10481)

Increased expression (203):
CD1C, ADH1A, NEU4, CIITA, GYPE, OR52E8, TRIM73, SPRR1B, TRPV6, OCM2, FOLR2, SLC16A6, PRICKLE4, GLUD2, PRODH2, GRXCR2, OR10A4, DUSP10, KCNJ9, DSG3, ARHGAP36, CD68, RLN3, HMX1, TPPP,
NWD2, SPAG8, BOLA2, FGF9, PCDHGA12, TWIST1, SPDEF, ZAP70, AIRE, TTLL2, COPG2, CCDC38, GNRH2, LBX2, TBATA, KRT77, SLC37A2, BMP5, RBP4, SERPINA12, TEX53, AANAT, KRT80, TMPRSS4, PROX2,
TTR, MYL10, HTR3B, GATA5, HNF1A, SLC7A13, SQOR, RBM33-DT, CPNE8-AS1, ZNF593OS, H3C3, CFAP97D1, VXN, CALHM5, CCN6, VSIR, PCDHGC5, ABCB11, VIT, KLHL31, NTRK1, TSSK4, ELF4, CD6, ZACN,
MS4A4E, SLC26A9, C4orf17, CALCA, COX8C, OR10AG1, CLEC17A, BARX2, EXOC3L4, GLP2R, SLAMF6, PDE1B, MEOX1, DUXB, CD3D, C22orf31, LRRIQ3, HAVCR1, NDNF, POU2AF1, PCDHGA2, IFNL4, MUC17, CIDEA, GSTT2B,
CEBPA, ANKRD62, BARHL2, NACA2, A3GALT2, GAL3ST2, EDN3, LCNL1, GP2, VWA7, ISL1, DAW1, SOSTDC1, SH2D1A, CLEC1A, DEFB135, LMAN1L, FKBP1C, TTC22, XIRP1, SPHKAP, COL17A1, PHOX2A, PLA1A, KLK11,
HLA-DQA1, SLC4A1, TG, HTR1B, DMTN, TMEM45B, KCNJ15, IFITM10, TMEM215, TAS2R46, LRRC74A, AQP1, SSX3, MMEL1, TGM4, FCAR, LCP2, TRPM1, TMPRSS15, PRAP1, ARGFX, CLCA4, CD8A, AOC1, PITX2,
PSORS1C1, SCN3A, CACNA2D4, ASCL3, POU3F3, C9orf57, C11orf65, SERPINA5, SPATA32, CNBD1, PIGL, GPANK1, ADAM9, PXT1, GDNF, RABGEF1, YPEL1, BRICD5, RAG1, GPSM3, CLEC2A, FAM171B, SRRM4, E2F3, PLN,
SPIB, POMGNT1, OSGEPL1, RAD18, MFAP2, HRAS, PRPF8, GINS1, GPN2, RPGRIP1L, MRI1, CASP9, FAM120A, JAG2, P3H3, CEP128, DNAJA1, PDIA4, TMX2, JUN, KDM8, SLC22A4, MTMR1, KCNC1, NOVA1,
RAD51AP1, DBNDD1, FAM171A1

Decreased expression (101):
- DLX4 (distal-less homeobox 4)
- HMGCLL1 (3-hydroxy-3-methylglutaryl-CoA lyase like 1)
- ARHGDIB (Rho GDP dissociation inhibitor beta)
- TAS2R31 (taste 2 receptor member 31)
- PLGLB1 (plasminogen like B1)
- TMIGD2 (transmembrane and immunoglobulin domain containing 2)
- TCF21 (transcription factor 21)
- ZNHIT2 (zinc finger HIT-type containing 2)
- DNAI2 (dynein axonemal intermediate chain 2)
- MYH13 (myosin heavy chain 13)
- ZAN (zonadhesin)
- GAK (cyclin G associated kinase)
- IL17B (interleukin 17B)
- KCNIP1 (potassium voltage-gated channel interacting protein 1)
- PELP1 (proline, glutamate and leucine rich protein 1)
- TRIM74 (tripartite motif containing 74)
- LIMD1 (LIM domain containing 1)
- ITGB1BP2 (integrin subunit beta 1 binding protein 2)
- FABP6 (fatty acid binding protein 6)
- VSTM2A (V-set and transmembrane domain containing 2A)
- SH2D7 (SH2 domain containing 7)
- PLXNA3 (plexin A3)
- AGTR1 (angiotensin II receptor type 1)
- RGS22 (regulator of G protein signaling 22)
- PPOX (protoporphyrinogen oxidase)
- FBXO47 (F-box protein 47)
- SVOP (SV2 related protein)
- CFAP61 (cilia and flagella associated protein 61)
- SLX9 (SLX9 ribosome biogenesis factor)
- DMRT1 (doublesex and mab-3 related transcription factor 1)
- LOC114841035 (uncharacterized LOC114841035)
- GPR68 (G protein-coupled receptor 68)
- UBXN10 (UBX domain protein 10)
- MOG (myelin oligodendrocyte glycoprotein)
- GPR146 (G protein-coupled receptor 146)
- MINAR2 (membrane integral NOTCH2 associated receptor 2)
- PPP3CB (protein phosphatase 3 catalytic subunit beta)
- SLC11A1 (solute carrier family 11 member 1)
- VSIG1 (V-set and immunoglobulin domain containing 1)
- FAM131C (family with sequence similarity 131 member C)
- REP15 (RAB15 effector protein)
- ZNF540 (zinc finger protein 540)
- CFAP65 (cilia and flagella associated protein 65)
- YAE1 (YAE1 maturation factor of ABCE1)
- UBE2QL1 (ubiquitin conjugating enzyme E2 QL1)
- TMEM231 (transmembrane protein 231)
- PPIE (peptidylprolyl isomerase E)
- GASK1A (golgi associated kinase 1A)
- TPH2 (tryptophan hydroxylase 2)
- ZNF674 (zinc finger protein 674)
- SH2D4B (SH2 domain containing 4B)
- HARS2 (histidyl-tRNA synthetase 2, mitochondrial)
- PSMD9 (proteasome 26S subunit, non-ATPase 9)
- DNAAF11 (dynein axonemal assembly factor 11)
- GTPBP2 (GTP binding protein 2)
- TMT1B (thiol methyltransferase 1B)
- RAB11FIP1 (RAB11 family interacting protein 1)
- ZC3H18 (zinc finger CCCH-type containing 18)
- PRPS2 (phosphoribosyl pyrophosphate synthetase 2)
- GTF2B (general transcription factor IIB)
- UBE2D1 (ubiquitin conjugating enzyme E2 D1)
- NFKBIE (NFKB inhibitor epsilon)
- LASP1NB (LASP1 neighbor)
- RSPH3 (radial spoke head 3)
- NBPF11 (NBPF member 11)
- POU6F2 (POU class 6 homeobox 2)
- IGSF23 (immunoglobulin superfamily member 23)
- TUBA8 (tubulin alpha 8)
- DRD3 (dopamine receptor D3)
- TDRD7 (tudor domain containing 7)
- BICRA (BRD4 interacting chromatin remodeling complex associated protein)
- ENTPD2 (ectonucleoside triphosphate diphosphohydrolase 2)
- SLC46A1 (solute carrier family 46 member 1)
- TARS3 (threonyl-tRNA synthetase 3)
- PCDHGA8 (protocadherin gamma subfamily A, 8)
- DSE (dermatan sulfate epimerase)
- RFXAP (regulatory factor X associated protein)
- ZNF107 (zinc finger protein 107)
- CNN2 (calponin 2)
- COPS4 (COP9 signalosome subunit 4)
- CFAP52 (cilia and flagella associated protein 52)
- GALNT9 (polypeptide N-acetylgalactosaminyltransferase 9)
- ACADVL (acyl-CoA dehydrogenase very long chain)
- PSMA2 (proteasome 20S subunit alpha 2)
- ZC3H14 (zinc finger CCCH-type containing 14)
- CYP3A5 (cytochrome P450 family 3 subfamily A member 5)
- USP34 (ubiquitin specific peptidase 34)
- HSPG2 (heparan sulfate proteoglycan 2)
- BDP1 (BDP1 general transcription factor IIIB subunit)
- LAP3 (leucine aminopeptidase 3)
- TMEM161B (transmembrane protein 161B)
- PTCD3 (pentatricopeptide repeat domain 3)
- COX18 (cytochrome c oxidase assembly factor COX18)
- RAF1 (Raf-1 proto-oncogene, serine/threonine kinase)
- FBXL2 (F-box and leucine rich repeat protein 2)
- PABIR3 (PABIR family member 3)
- KCNQ2 (potassium voltage-gated channel subfamily Q member 2)
- SNRNP40 (small nuclear ribonucleoprotein U5 subunit 40)
- ETV1 (ETS variant transcription factor 1)
- ARFIP1 (ARF interacting protein 1)
- PPP1R14B (protein phosphatase 1 regulatory inhibitor subunit 14B)
